Screen: Cell-essential genes and growth restrictive genes in SUM149PT
Species: Homo sapiens
Database: BioGRID ORCS
Description: Genes with a negative score are depleted upon KO and represent genes essential for proliferation.|Genes with a positive score are enriched upon KO and represent genes that are normally growth restrictive.
Cells: SUM149PT (Breast Cancer Cell Line)
Setup: Timecourse, 5 Passages
Phenotype: cell proliferation
Library: Liu Human CRISPR Knockout Library (CRISPRn H1 H2, H1/H2) (CRISPRn, knockout, Cas9)
Format: Pool, positive and negative selection
Genes scored: 18460
Analysis: MaGeCK
Hit criterion: Score.1 (Log10 (p-value)) <= -3.0 OR Score.1 (Log10 (p-value)) >= 3.0
Study: Shu S (2020), PMID 32416067

Hits (749):
RRAGC, TBC1D7, PDCD10, CTNNA1, ACVR1, HILPDA, FABP2, PIBF1, CLEC12A, PCDHGC3, ASB11, KIRREL1, CDKN2B, OFD1, ROPN1B, CPB2, PITPNB, AMACR, SPINK13, SECISBP2L, CEP76, NR0B1, FYB1, KLLN, LUZP1,
KIF27, SLC45A2, PPP2R2B, FRYL, ADH1A, UGT3A2, LRRC1, EIF1AY, SERPINI1, CHST7, BMPR1A, PICALM, BGLAP, RACGAP1, ZNF207, DPAGT1, H2BC12, SRPRA, CEBPB, MRPL2, RPL37, NGDN, MAU2, DYNC1H1, NUDCD3,
FARSB, DCAF4, PCYT1A, RPL38, MRPL16, GTF2H2C, RPP38, TTC1, TFAM, SLC7A5, SNAPC3, RPS9, RPP40, CHTF8, EIF1AD, EXOSC8, PFDN1, SOX9, MMS22L, SNRNP40, CLP1, TADA3, MTERF3, POLR1A, TP53TG3B,
BCAP31, RRP7A, GFM2, RBBP8, GTF3C2, NAA25, UBE2T, RUVBL1, STAMBP, UBTF, PTK6, ATP5PB, MARS1, ATP6AP1, DPH5, SPCS3, INO80C, NDUFA10, MTPAP, MMS19, PMPCA, PFDN2, H2BC26, CCT7, H4C11,
EIF2B1, RPN1, YWHAE, EIF3A, TOP1, WDR43, CHMP7, MRPS25, SHQ1, DUSP12, POLR1B, HSPA8, RRS1, SEC61A1, DHX9, EXOC2, NOL8, THAP11, KAT8, NDUFS8, SNRPE, DHDDS, TCP1, UBE2I, HNRNPL,
ESF1, MRPL13, PES1, TP53TG3D, ZPR1, DARS1, SLC25A26, TADA2B, HSPE1, TOMM70, ARPC2, PKMYT1, TAF5, HARS1, DCAF1, MTOR, ACAD9, TUBGCP2, AURKB, CPSF1, GATC, TEX10, ARGLU1, GARS1, GTF3C1,
DET1, UROD, PSMG3, CACTIN, TIMM13, MRPS16, LIG1, WDHD1, TXNL4B, ACTR2, NAF1, PRORP, PAM16, TUBB4B, PAFAH1B1, SMC4, DDX5, RPL39, YME1L1, CCAR1, MRPL14, PKM, COP1, SRRT, NAT10,
TRAIP, DDX51, DDX47, TMED10, HNRNPU, FPGS, ACTR1A, LSM11, ZFR, DHFR, H2AC13, PIP5K1A, UTP25, CTC1, MRE11, H2AC14, NOL7, CDCA8, EXOSC7, PTCD3, NSUN4, TRMT6, PDRG1, SIRT7, RFC3,
SCD, SLX4, POLA2, ISG20L2, INTS10, MRPL17, DHRSX, USP14, COX17, TOE1, TRAPPC4, TRIM11, EIF1, ANKRD49, TPT1, TAF8, LIN52, COX7B, GAPDH, DTYMK, SETD1A, CRLS1, NOL9, EIF3H, SNAPC2,
EXOSC5, SMC1A, PGP, RABGGTB, UBE2N, UBA1, VMP1, TLCD2, DAD1, KAT2A, IPO7, UBE2C, SRPRB, RFC5, QARS1, DDX39B, MRPL41, WDR82, HSD17B12, COX8A, SRP72, EXOSC3, EEF2, MAD1L1, RPL37A,
EMC1, HDAC3, EMG1, MRPL20, SUPT5H, POLR2E, GET3, UTP3, PIH1D1, RPL35, ELAC2, VPS35, ATRIP, PELP1, PYROXD1, MTG2, TSEN2, ACO2, ZBTB17, CIAO3, HSPA9, PTPA, CARS2, LAGE3, DDX3X,
SRSF2, GINS3, RPS19BP1, HCFC1, NCBP1, ATP5F1B, CTU1, CAD, MGAT1, MRPL21, TSLIG1, DIS3, MRPS27, MDN1, PRMT1, RBM10, SLC25A19, EXOC3, SMC3, MRPS28, CENPA, FDX1, NGLY1, GTPBP4, TSEN34,
SDAD1, LIG3, SRBD1, GPN2, TP53RK, DNAJC2, PKN2, MRPL44, NOP53, WDR75, SAMD4B, RPS2, SSU72, PWP2, FANCF, RPL8, GEMIN4, NAA30, TIMELESS, PSMG2, ELOB, NAA10, RBM17, PPP2R1A, OGT,
MRPL10, NOC2L, BRAT1, COASY, FANCD2, POLR3B, MRPS35, MRPS9, ERAL1, RPL11, COPS3, EIF2B5, NOP16, ATR, SGF29, ORC3, DUX4, POLG, POP4, SLC25A3, RAD51, RNASEH2B, ORC5, NOP9, NUDCD2,
KAT5, LSM10, SACM1L, EIF5, TRIAP1, PRKRIP1, TOMM20, PRRC2A, LETM1, RPS25, MBTPS2, ELOC, ZFX, H2BC6, TMEM258, PFAS, SURF6, RPS27, REV3L, DHX36, RPL7A, ARF1, VHL, ALG11, WDR7,
TFB1M, VPS16, TRRAP, ECT2, POLR3H, DDX18, YRDC, TEFM, RPF2, PSMG1, ACTR8, SOD2, DOLK, PNPT1, TSEN54, TOP3A, CEBPZ, CDK7, DDX21, DDX54, MRPS18B, UQCRC1, IMPDH2, RPL17, MBTPS1,
MCM5, GTF2H4, SREBF1, MRPS26, RBM19, NELFB, NCAPH2, SUPV3L1, RABIF, TRUB2, ENO1, TOPBP1, MRPS15, HNRNPC, FANCG, CDK6, AFG2A, DHODH, IARS2, RPL23A, GRB2, PGD, COPS5, FDXR, CCNK,
WAPL, RPAP1, CYCS, SLC35B1, SNRPC, IBA57, COPS4, KARS1, TRMT112, SKIC8, COX15, BHLHA15, GAB1, URB1, AHCY, ACTR3, B3GNT2, DPH1, AAMP, FAM3A, ATP6V0D1, SLC25A1, AK6, ROMO1, WDR3,
GEMIN6, BTAF1, FIGNL1, SYMPK, NSMCE4A, GART, CAP1, ALG6, MYC, MRPS18A, PDSS1, HEATR1, CYC1, VARS2, RPN2, TTI1, MTG1, DPH3, FNTB, RPS18, GINS2, MED16, POP7, DDX56, KIF23,
SRP54, H1-5, PPAN, MCM4, MRPL45, RPS11, NVL, YEATS4, VPS72, ARIH1, RACK1, GINS4, RPTOR, CIP2A, OPA1, PDAP1, SNF8, ZNHIT2, ERCC3, NOL6, MFN2, WASHC1, TRNT1, RPS15, MCM3,
TSR1, MRPL23, PDCD2, CENPX, NCAPD3, GTF2H3, MRPS21, TKT, DENR, MRPL49, POLR1E, TTC7A, ILF2, TNPO3, SBDS, MAD2L2, PDCD11, GEMIN2, KTI12, DDX55, MRPS12, DCAF7, SNRPA, EXOSC1, ALG2,
NCAPG2, QRSL1, VARS1, AFG2B, RPL26, NDUFAB1, RNF8, ATP6V1A, TTC27, GFER, ELOF1, PPP1R12A, MRPL51, DNAJC9, MSTO1, FNTA, TRMT61A, SCAP, UBE2S, TIMM10, LONP1, MRPL18, ATP6V1H, RARS2, UTP20,
FANCL, FH, DICER1, DSCC1, STRAP, TBCB, RRP9, POLRMT, PARS2, FDX2, FCF1, ARL2, ADSL, RUVBL2, FTSJ3, MRPL53, H2AX, UMPS, RMI2, XPO5, METAP1, TONSL, MCAT, CDIPT, MLST8,
CAND1, MRPL47, ACACA, XRN2, CINP, FANCE, EFL1, SSBP1, GTF3C6, EIF2B2, GFM1, MIPEP, EXOSC6, NOC4L, TRAPPC1, RCC1L, MALSU1, WDR73, ALYREF, XRCC6, VMA22, NCAPD2, CSTF1, NAA35, NUBP1,
XRCC2, H3-4, MRPL22, PRDM10, PMVK, SCFD1, PRMT5, ELP1, GMPS, EPRS1, GTF3C3, C1QBP, ATP6V0C, FEN1, MRPL12, PPP4C, EXOSC4, MTERF4, HSCB, IPO9, MRPS11, MRPL38, PTPMT1, KATNB1, MRPS24,
POLG2, FKBPL, MRPL28, TUBG1, DHX33, MRPL36, MVD, ATIC, CDAN1, MRPL46, MRPL37, THG1L, HSD17B10, TAFAZZIN, MRPS5, PPP1CB, ISCA2, RAD1, RCL1, MRPS6, FARSA, SUMO2, RNASEH2A, MRPL4, CTDNEP1,
PGS1, MOCS3, NHP2, ADAT3, CIAO1, GLRX5, MRPL57, IMP3, MTHFD1, EGLN1, GRWD1, ILK, AURKAIP1, SARS2, EIF4A1, FARS2, NUBP2, EIF6, AARS2, TARS2, ADAT2, DNAJC11, RNH1, MRPL3, METTL1,
RFT1, DCPS, COX4I1, DNAAF10, RTCB, PPAT, HEMK2, DAP3, GPS1, DNAJA3, MARS2, GTF3C5, LARS2, COX10, PGGT1B, UHRF1, RPUSD4, MRPL27, MCMBP, POLR1H, MRPL15, CDC123, IPO13, RAD51D, PGK1,
FASN, TOMM40, FANCM, COQ4, NELFCD, RPP21, ACLY, WARS2, TTI2, DDX11, HUS1, DHX30, EARS2, OSGEP, FANCI, GATB, PELO, GMPPB, GNB1L, YARS2, TELO2, IDH3A, PAICS, DHPS, GGPS1,
COMMD3, ALG1, DLST, CTU2, ELP3, RPE, TBCD, CRTC2, PGAM1, HTRA2, MRPS30, UBA2, MRPS34, CMTR1, DOHH, IREB2, XRCC3, WDR1, NDOR1, MRPL42, BCS1L, OIP5, XRCC1, CSNK2B
